CRCGN015_HEPG2_48H:H15
Homo sapiens, Harmonizome dataset Carcinogenome Chemical Perturbation Carcinogenicity Signatures

methyl methacrylate 10.94 um perturbation at 48 h in HEPG2 (Carcinogenome)

Set type: small molecule perturbation
Association: gene-small molecule perturbation associations by differential expression of gene following small molecule perturbation
Measurement: gene expression by L1000 assay

Increased expression (6):
- PDLIM1 (PDZ and LIM domain 1)
- PLEKHJ1 (pleckstrin homology domain containing J1)
- EVL (Enah/Vasp-like)
- PLSCR3 (phospholipid scramblase 3)
- DNMT3A (DNA methyltransferase 3 alpha)
- SPRR1B (small proline rich protein 1B)

Decreased expression (8):
BIRC2, MCM3, TM9SF3, ENOPH1, HPRT1, PSMD10, EIF5, CIAPIN1
